BA-92-CZ75_1uM
Homo sapiens, Harmonizome dataset NIBR DRUG-seq U2OS MoA Box Gene Expression Profiles

Dose=1uM (Novartis)

Set type: drug perturbation
Association: gene-drug perturbation associations by differential expression of gene following drug perturbation
Measurement: gene expression by RNA-seq

Increased expression (27):
- S100A6 (S100 calcium binding protein A6)
- PPDPF (pancreatic progenitor cell differentiation and proliferation factor)
- UBA52 (ubiquitin A-52 residue ribosomal protein fusion product 1)
- TNNI3 (troponin I3, cardiac type)
- RPS29 (ribosomal protein S29)
- FAU (FAU ubiquitin like and ribosomal protein S30 fusion)
- KRT17 (keratin 17)
- APRT (adenine phosphoribosyltransferase)
- POLR2L (RNA polymerase II, I and III subunit L)
- LAMTOR4 (late endosomal/lysosomal adaptor, MAPK and MTOR activator 4)
- IFI27L2 (interferon alpha inducible protein 27 like 2)
- C19orf33 (chromosome 19 open reading frame 33)
- TNNT1 (troponin T1, slow skeletal type)
- TRMT112 (tRNA methyltransferase activator subunit 11-2)
- RPS15 (ribosomal protein S15)
- S100A10 (S100 calcium binding protein A10)
- GPC1 (glypican 1)
- TRPV3 (transient receptor potential cation channel subfamily V member 3)
- C6orf15 (chromosome 6 open reading frame 15)
- CST3 (cystatin C)
- OST4 (oligosaccharyltransferase complex subunit 4, non-catalytic)
- RPL28 (ribosomal protein L28)
- RPS21 (ribosomal protein S21)
- UBC (ubiquitin C)
- RPL37 (ribosomal protein L37)
- PRR20G (proline rich 20G)
- PHPT1 (phosphohistidine phosphatase 1)

Decreased expression (13):
ID1, CLPTM1L, ID3, TGM2, SERPINE1, COL4A2, GRPEL1, VRK2, IFNGR1, KPNB1, PTMA, EIF3B, SIN3B
